# GSE169155 6 V 0 ACETAMINOPHEN MOUSE

Organism: Mus musculus
Source: Enrichr library RummaGEO DrugPerturbations 2025
Set type: genes differentially expressed after treatment with a drug or compound
Resource: https://rummageo.com/

Up-regulated or higher (466):
Rhobtb1, Socs6, Ythdc1, Csgalnact2, Zbtb10, Tsc22d2, Plekhm2, Bclaf1, Fbxw7, Zfand2a, Klhl10, Chn1, Ppp2r1a, Ampd3, Fam174a, Tat, Lcmt2, Errfi1, Pdp2, Chic2, Inhbb, Msi2, Slc35e3, Arl4d, Slc25a15,
Crot, Fam107b, Klf9, Samd4b, Trub2, Zfp36, Ppp1r2, Aebp2, Scn4a, Etnk2, Dot1l, Zfp622, Irf2bp2, Ets2, Tac1, Btc, Ddx21, Coq8b, Slc16a1, ZNF777, Fam53c, Actb, Mideas, Ppm1d, Adgrf5,
Inafm1, Rad18, Ciart, Hip1r, Ccnk, Poln, Mtnr1b, Stam, Baiap2l1, Tubb1, Clec1b, Smim7, Tomm20, Zbtb47, Bcl2l1, Aff1, Wac, Fam222a, Ptbp2, Ubtf, Tsga13, Ifrd1, Golga5, Ppp2r2d, Rmp64,
Gtf2b, Crtam, Ywhaz, Nufip1, Rapgef2, Actg1, Insig2, Srxn1, Cd101, Jph2, Creg1, Cab39, Vcam1, Ctss, Ndrg1, Arhgap23, Apobr, Kdelr2, Cnksr3, Mafk, Sgms1, Galnt18, Nrbf2, Fam110d, Zbtb21,
Ly6k, Tns2, Edar, Ell2, Snca, Atp6v0a1, Vav1, Trpm8, Scaf8, Fosb, Trp53inp1, Or10s1, Zc3h12c, Slc25a47, Egln2, Slc30a1, Folr2, Arl4a, Plscr5, Pitx3, Nptx2, Il6ra, Pnrc1, Pdk4, Ypel2,
Hcar2, Map2k4, B4galt6, Ubxn8, Elovl3, Brip1, Tiparp, Phospho1, Rabgef1, Mad2l2, Hspbap1, Lrp5, Samd4, Cd164, Hmox1, Cd14, Osbpl11, Adm, Prss55, Ttll7, Nudt4, Axin2, Gata6, Npas2, Atg12,
Galnt2, Tmprss2, Gadd45a, Slc43a3, Zfp746, Midn, Dusp4, Mbtd1, Tamalin, Eif5, Ifngr1, Grhl1, Cript, Kics2, Hilpda, Slc35a4, Eci2, Rbm3, Slco4c1, Pptc7, Rcn2, Wipf1, Ankrd11, Ppfia4, Zfand5,
Pcsk1, Cfap300, Bcl2l11, Ctdp1, Eaf1, Ctsl, CYP4F22, Nrip1, Garre1, Rapgef5, Lypd6b, Rhou, Jund, Etf1, Dusp1, Grm6, Ddx3x, Nr4a3, Tlcd4, Coq10a, Calm2, Map3k6, Wdr26, Desi2, Csrnp1,
Tgfbr1, Pakap, Vsig4, Map1lc3b, Btg1, Syt4, Susd6, Slc1a4, Id1, Fxr1, Aff4, Mafb, Rell1, Hnf4a, Psmd8, Cd93, Gadd45b, Slc25a46, Atf4, Pik3ap1, Pear1, Sik3, Itgb2, Cebpd, Thbs1,
Gfpt2, Ano10, Cirbp, Nploc4, Wdr75, Ppp2cb, Pim3, Atp6ap2, Sdc4, Tbc1d22a, Stk40, Mios, Slc49a4, Dusp10, Gdap2, Fxyd2, Fem1c, Retreg1, Tubb2a, Marchf1, Leprotl1, Raver2, Gclc, Cobll1, Lrrc10b,
Arl2bp, Ifnk, Zwint, Lyset, Chka, Cul3, Itprip, Cep85l, Rpl22l1, Clpx, Ptp4a1, Plcb4, Il1r2, Tbcel, Ch25h, Cbs, Psmd11, Thbd, Tnk2, Ppp2ca, Dync1li1, Sp3, Fth1, Prrg4, Pex16,
Plk3, Taf4b, Ormdl3, Rcl1, Ctxnd1, Plin5, Nfil3, Ppargc1a, Crabp2, Tob2, Chst15, Slc25a33, Rgs5, Cpeb2, Proser1, Sds, Hes1, Ppp1r3c, Nfkbia, Dusp8, Tg, Sgk1, Usp53, Gpatch3, Arih2,
Kctd5, Cd9, Atl2, Ccr1, Gpr55, Grn, Wfdc2, Sqstm1, Ctdspl2, Ccni, Rnmt, Pck1, Kin, Adamts1, Cd300lg, Chd1, Ccdc180, Arhgap27, Ucp2, Wbp1l, Cldn18, Tab2, Dok1, Kctd6, Gab2,
Exoc6b, Oser1, Sirt1, Kdm4a, Zfp143, Paxip1, Gsr, Yrdc, Maff, Zfp1, Dyrk1a, Gdf15, Crisp2, Jmy, Bpnt2, Camk2b, Glud1, Dhx8, Per1, Hapstr1, Thrap3, Ddit4, Actn4, Gls, Hecw2,
Crip2, Pla2g7, Klf6, Mad1l1, Myo1e, Cebpb, Rc3h1, Slc4a4, Wnt6, Ctnnbl1, Lrrc58, Mapk6, Heg1, Rnf149, Tmem64, Nucleolin, Laptm5, Acer2, Psmd3, Fnip1, Itgb3, Them5, Cpeb4, Mapkapk2, Cul1,
Slc25a22, Ptbp1, Gclm, Adamts15, Slc3a2, Scrn1, Igfbp1, Baiap2, Cdkn1a, Slc38a2, Nmd3, Pla2g12a, Grpel1, Fbxo30, Exoc5, Tmem87b, Mboat4, Sesn2, Zbtb35, Nalcn, Psmc1, Slc25a51, Anln, Btg2, Rrp15,
Skil, Srrm4, Pnpla8, Atp1b1, Hpcal4, Efr3b, Ugdh, Mef2d, Tbc1d15, Tmem68, Pip5k1a, Areg, Fbxw2, Pik3ip1, Trib3, Hfe, Bmp2, Isca1, Fus, Zdhhc20, Galnt15, Dusp16, Klf11, Srsf4, Serinc3,
Colec12, Sprtn, Usp38, Arid5a, Ccdc120, Prdm6, Traf6, Slc25a25, Cend1, Rnf103, Bmal1, Mfsd2a, Thoc5, Mylip, Il20rb, Hif1a, Gsk3b, Atg2a, Rnps1, Hnrnpa0, Asap2, Chmp2b, Lonrf3, Taf7, KIAA0930,
Slc2a1, Impact, Cs, Asprv1, Rhbdf2, Klf4, Cdk17, Nos3, Smad1, Hspb8, Ppp1r36, Txnip, Pou3f1, H3-3B, Qki, Calm1

Down-regulated or lower (436):
4833439L19Rik Aacs Abcf3 Adat1 Agpat1 Ak4 Alg11 Als2 Angel2 Ankra2 Ankrd46 Ankrd9 Anks4b Ap3m1 Aqp11 Aqp5 Arap1 Arhgap29 Asap3 Atat1 AU040320 B3galnt2 B4galnt2 B4galt5 Bcorl1
Bcr Bid Bivm Brat1 Brca1 Cables2 Cacnb4 Camk2n1 Camkk2 Cby1 Cdk2ap2 Cdk4 Cebpe Cep68 Cgnl1 Chac2 Chd4 Chlsn Chmp4c Chn2 Chordc1 Cish Ciz1 Cks2 Cldn3
Cnot12 Cnot8 Cnpy3 Cntrob Cobl Cpap Cpn2 Crb3 Csk Cxcl12 Cys1 Dand5 Dapk3 Dclk3 Dclre1a Dcun1d2 Depdc7 Dgcr8 Dnajb2 Dnase1 Dnph1 Dusp12 Eef2k Epha1 Erbb3
Erg28 Erlin1 Erln Fahd1 Fam120b Fam181a Fam20c Fam228a Fbh1 Fbxl6 Fchsd2 Fgfr3 Fignl2 Fkbp4 Fn3krp Foxa1 Foxa2 Frs3 Fxyd1 Rufy3 Fzd4 Gab1 Galnt4 Gas1 Gatd1
Gbf1 Gcgr Gid8 Gna15 Gpr155 Gpsm2 Grhl3 Gtf2h3 Gtf3c5 Gtpbp8 Gys1 Gzf1 H2ac25 Hars2 Ppox Hdgfl1 Hikeshi Hnrnpul2 Homer2 Hook2 Hook3 Hoxb8 Hunk Ifi35 Ift140
Ift54 Igfals Ihh Impa1 Ing4 Ino80b Inppl1 Ints3 Invs Iqce Irf3 Irf5 Irx3 Jag1 Josd2 Kalrn Kank1 Kank2 Kbtbd4 Kctd11 Kctd2 Kctd7 Kdg4 Kdm5b Mpp1
Kifbp Kifc2 Kifc3 Klhdc7a Klhl42 Kmt5a Kmt5c Knop1 Kyat1 Kyat3 Lad1 Ldah Lgr5 Lima1 Lingo4 Lipt1 Lmln Lmo7 Lonrf1 Lpar4 Lrrc3 Mab21l4 Maco1 Madd Map3k21
Mapk14 Marf1 Marveld1 Mavs Mblac2 Mc3r Mcm10 Mcm3ap Men1 Mesd Mettl21a Mettl4 Mex3a Mfhas1 Mgme1 Mib2 Mid1ip1 Miga2 Mindy4 Mis12 Mlec Mmaa Mmp15 Mmp19 Mgat2
Msx2 Mtfp1 Myo18a Myo19 Myorg N4bp1 Nacc2 Nbeal2 Ncbp2 Nectin2 Nek3 Nemp1 Neto1 Neu2 Nf2 Nfib Nfya Ngef Nherf1 Nlrp6 Nmnat1 Nmrk1 Notch2 Npepps Nprl2
Nr1i3 Nrep Nudt7 Onecut1 Opa3 Or6s1 Otub2 P2ry1 Paqr7 Parp16 Pbx2 Pcgf1 Pcsk9 Pde4a Pde5a Pdia5 Pdrg1 Pdxp Pdzd7 Per2 Per3 Pex26 Pfdn2 Pgbd1 Phf19
Phyhip Pigv Pik3c2b Pip4k2b Pla2g15 Plcg1 Plcxd2 Plekhg6 Plxnb1 Plxnb2 Pold2 Pold3 Poli Pomgnt1 Pomk Ppcdc Ppp1r3e Prdm10 Prickle4 Prr16 Prrt4 Prss53 Ptcd2 Ptch1 Ptpn3
Ptprq Pwwp3a Pycr3 Rab3a Rabggta Ralgps2 Rassf7 Rbbp4 Rbbp9 Reep4 Rexo4 Rgl3 Rgs12 Rgs3 Rhot2 Rmnd1 Rnf152 Rnf169 Rngtt Rnpep Rorc Rps6ka1 Rtkn Rtp4 Rubcn
S100a13 S1pr1 S1pr5 Samd1 Scarf1 Sec24c Sec31a Senp8 Serpinh1 Setdb1 Sfi1 Sh2d4a Sh3bp5 Sh3d19 Shh Sipa1l3 Sirt4 Ska2 Slc12a6 Slc16a12 Slc18b1 Slc25a19 Slc25a37 Slc2a5 Slc35f1
Slc43a1 Slc46a3 Slc49a3 Slc5a3 Slc66a2 Slco5a1 Sltm Smarcal1 Smarcd2 Smco4 Snrnp35 Sntg2 Snx32 Sox13 Spice1 Spns2 Spout1 Srm Srp68 Stac3 Stap2 Stat6 Stim2 Stip1 Stk38
Strip1 Syne2 Syt11 Szt2 Tap1 Tapbpl Tasor Tbc1d13 Tbccd1 Tbck Tbkbp1 Tcta Tedc2 Tent4a Tfeb Tgfa Tgm1 Thap2 Thap3 Thnsl1 Timcc Tmco6 Tmem126b Tmem170 Tmem177
Tmem179 Tmem179b Tmem25 Tmem41a Tmem80 Tmtc4 Tnfaip8l1 Tnfaip8l3 Tnfsf10 Tns3 Tpcn1 Tpd52l2 Tppp Trabd Traf5 Trim14 Trim15 Trim37 Trim45 Trim65 Ttbk2 Ttc9c Ttf1 Tubd1 Tyk2
Ubqln4 Ulk3 Umps Usp21 Usp43 Vav2 Vwce Wdr86 Wdr97 Wnt5b Wnt7b Xiap Xkr8 Xpnpep3 YAE1 Yipf6 Zbtb12 Zbtb40 Zbtb42 Zbtb45 Zbtb48 Zc2hc1c Zc3h8 Zc3hav1 Zcchc24
Zdhhc18 Zfp217 Zfp318 Zfp41 Zfp467 Zfyve1 Zkscan7 Zmynd15 ZNF324 Zswim9 Zyg11a

Study: GSE169155
